2-Cl-IB-MECA
Homo sapiens, Harmonizome dataset DeepCoverMOA Drug Mechanisms of Action

Link: https://pubchem.ncbi.nlm.nih.gov/compound/3035850
Set type: drug perturbation
Association: gene-small molecule associations by differential expression of gene following small molecule perturbation
Measurement: protein expression by mass spectrometry

High expression (100):
- COL7A1 (collagen type VII alpha 1 chain)
- IFI30 (IFI30 lysosomal thiol reductase)
- DNAJB5 (DnaJ heat shock protein family (Hsp40) member B5)
- ABHD2 (abhydrolase domain containing 2, acylglycerol lipase)
- TTLL4 (tubulin tyrosine ligase like 4)
- TTN (titin)
- CHST3 (carbohydrate sulfotransferase 3)
- PAFAH1B2 (platelet activating factor acetylhydrolase 1b catalytic subunit 2)
- ZNF341 (zinc finger protein 341)
- TRIM39 (tripartite motif containing 39)
- FN1 (fibronectin 1)
- CCDC110 (coiled-coil domain containing 110)
- KIF21B (kinesin family member 21B)
- TMT1A (thiol methyltransferase 1A)
- C11orf98 (chromosome 11 open reading frame 98)
- PDE7A (phosphodiesterase 7A)
- F8 (coagulation factor VIII)
- SASH1 (SAM and SH3 domain containing 1)
- VGF (VGF nerve growth factor inducible)
- COA4 (cytochrome c oxidase assembly factor 4 homolog)
- CYB5D2 (cytochrome b5 domain containing 2)
- MAP3K1 (mitogen-activated protein kinase kinase kinase 1)
- C19orf25 (chromosome 19 open reading frame 25)
- KCTD20 (potassium channel tetramerization domain containing 20)
- NR3C1 (nuclear receptor subfamily 3 group C member 1)
- SLC44A2 (solute carrier family 44 member 2 (CTL2 blood group))
- TBX3 (T-box transcription factor 3)
- B3GNT3 (UDP-GlcNAc:betaGal beta-1,3-N-acetylglucosaminyltransferase 3)
- ANKRD13D (ankyrin repeat domain 13D)
- NPHP3 (nephrocystin 3)
- TNNC2 (troponin C2, fast skeletal type)
- PLEKHB2 (pleckstrin homology domain containing B2)
- S100PBP (S100P binding protein)
- ANK2 (ankyrin 2)
- PMF1 (polyamine modulated factor 1)
- IFIT1 (interferon induced protein with tetratricopeptide repeats 1)
- ZNF33A (zinc finger protein 33A)
- AKR1C3 (aldo-keto reductase family 1 member C3)
- ZBTB4 (zinc finger and BTB domain containing 4)
- CDKN1B (cyclin dependent kinase inhibitor 1B)
- SLC27A3 (solute carrier family 27 member 3)
- RAB37 (RAB37, member RAS oncogene family)
- EIF4G1 (eukaryotic translation initiation factor 4 gamma 1)
- SIKE1 (suppressor of IKBKE 1)
- BORCS5 (BLOC-1 related complex subunit 5)
- ATP5IF1 (ATP synthase inhibitory factor subunit 1)
- POF1B (POF1B actin binding protein)
- IFIT3 (interferon induced protein with tetratricopeptide repeats 3)
- TRIAP1 (TP53 regulated inhibitor of apoptosis 1)
- ARG2 (arginase 2)
- BAHCC1 (BAH domain and coiled-coil containing 1)
- TENT5A (terminal nucleotidyltransferase 5A)
- STYX (serine/threonine/tyrosine interacting protein)
- TSPAN6 (tetraspanin 6)
- DAP (death associated protein)
- TPM3 (tropomyosin 3)
- IFT22 (intraflagellar transport 22)
- FAM117A (family with sequence similarity 117 member A)
- HOXA10 (homeobox A10)
- ECM1 (extracellular matrix protein 1)
- POLR2M (RNA polymerase II subunit M)
- SEMA3B (semaphorin 3B)
- PPCDC (phosphopantothenoylcysteine decarboxylase)
- NUCB2 (nucleobindin 2)
- H2AZ1 (H2A.Z variant histone 1)
- ZNF823 (zinc finger protein 823)
- TDRD9 (tudor domain containing 9)
- PLEKHA2 (pleckstrin homology domain containing A2)
- GAPDH (glyceraldehyde-3-phosphate dehydrogenase)
- BAIAP3 (BAI1 associated protein 3)
- MYCBP (MYC binding protein)
- SHFL (shiftless antiviral inhibitor of ribosomal frameshifting)
- STMN2 (stathmin 2)
- IL10RB (interleukin 10 receptor subunit beta)
- MFSD8 (major facilitator superfamily domain containing 8)
- BSDC1 (BSD domain containing 1)
- TECPR1 (tectonin beta-propeller repeat containing 1)
- LMLN (leishmanolysin like peptidase)
- RUSC1 (RUN and SH3 domain containing 1)
- FAM241B (family with sequence similarity 241 member B)
- TPM4 (tropomyosin 4)
- OASL (2'-5'-oligoadenylate synthetase like)
- ALDH3B1 (aldehyde dehydrogenase 3 family member B1)
- PSAP (prosaposin)
- TCEA3 (transcription elongation factor A3)
- DTWD2 (DTW motif tRNA-uridine aminocarboxypropyltransferase 2)
- ZBED6 (zinc finger BED-type containing 6)
- HACD1 (3-hydroxyacyl-CoA dehydratase 1)
- TATDN2 (TatD DNase domain containing 2)
- CNBP (CCHC-type zinc finger nucleic acid binding protein)
- CBY1 (chibby 1, beta catenin antagonist)
- COX4I1 (cytochrome c oxidase subunit 4I1)
- CLTB (clathrin light chain B)
- TACSTD2 (tumor associated calcium signal transducer 2)
- CRELD1 (CRELD disulfide isomerase 1)
- C1QTNF3 (C1q and TNF related 3)
- LMNA (lamin A/C)
- LAMA3 (laminin subunit alpha 3)
- FAM110A (family with sequence similarity 110 member A)
- ALOXE3 (arachidonate epidermal lipoxygenase 3)

Low expression (100):
SBSN, EGR1, ZBTB46, SMTN, ADCK1, PIP, ZG16B, CGRRF1, HIPK3, HMGCR, NRP1, SERPINE1, LYST, NEB, LANCL3, SH3RF2, RCAN1, SPRY4, MTHFD2L, TSPAN9, ZDHHC23, GREB1, LRRC28, RNF145, HMGCS1,
SOX13, SH2B2, DHRSX, ADAM19, SLC9B2, GAS6, LRRFIP1, UQCRB, KLK7, YAE1, DEPDC7, SLC38A2, PHLDA2, LDLR, ABHD17C, COMMD3, ZMYND19, IL13RA1, RNASE4, RELT, TSPAN5, TMEM161B, TNS4, KCNN4, ZNF451,
SQLE, PFKFB4, SGCE, F3, WNT16, ANO1, KCTD2, CPA4, JUNB, GRAMD1A, CLCN5, FOSL1, CCND3, TRPT1, ZNF35, AZI2, SLC38A12, LSM11, KLK6, GHITM, CCSER1, SMOX, CCAR2, IDI1, PES1,
RGS12, MLPH, ARHGEF19, KLF10, BTBD10, PPTC7, NOVA1, ZNF567, ZNF124, MSMO1, FASTK, TGFB1, GNAZ, TNNI3K, SEMA7A, SESN2, CR2, UNC5B, LRRC8B, ZNF691, TOR3A, STEAP1, AZIN1, BCAR3, AXL
